Organism: Homo sapiens
Source: Harmonizome dataset LINCS L1000 CMAP CRISPR Knockout Consensus Signatures
Set type: gene perturbation
Association: gene-gene associations by differential expression of gene A following perturbation of gene B
Measurement: gene expression by L1000 assay

Increased expression (249):
RPS4Y1, POLE2, FGFR3, CDH1, CDCA4, GNAS, SKIC8, LAMP5, PTTG1, CRIP1, CLDN10, METRN, LTF, NUSAP1, HMGB3, CD9, KIF20A, TMSB15A, MAGEA3, WASHC4, PUF60, F12, PRR7, TNS3, CRIP2,
NR2F1, GINS1, RPA3, KDM5D, PRIM1, NKX3-1, ITM2C, PLBD1, SERPINF1, KRT19, GUCY1A1, H1-10, GSTO1, TRIB2, SEPHS1, PLCB1, NPTX2, CETN2, TMT1A, SERPINA1, MMP12, RNF130, LYPLA1, TDP1, GATM,
MSLN, ITGAE, RXYLT1, LSM6, ELOVL6, THY1, CHST15, AURKA, SLC26A2, FKBP1B, ZW10, CDH3, CDK2AP1, NEBL, RGS1, UBR7, LXN, DCUN1D4, BIRC5, GINS2, SLC27A2, HMGB2, ANXA6, CYP27A1, COL6A2,
ENPP2, SIVA1, TMPO, ADCY3, EIF1AY, ARL3, ENC1, IDH2, CCNB1IP1, HEY1, MCM5, SSX2IP, CEP57, DET1, KIF2C, NUDT11, DNAJC15, HTRA1, NXT1, TCEA1, TMEM38B, PDP1, ASMTL, COG2, SNRPD2,
FERMT2, GPM6A, UBE2J1, ESD, AIF1, CXCL9, AEBP1, CXCR4, FMO3, CSRP3, GPM6B, GNG10, PSME1, ALDH6A1, SPCS3, LBR, MORF4L1, AMD1, ABHD10, AKR7A2, RFC5, DDAH2, HADHA, HMGN4, THYN1,
MUC16, FOXC1, MPHOSPH9, GLRX5, PXMP2, PSRC1, HMMR, NDN, ARFGAP3, RUBCNL, PSIP1, PATZ1, IVNS1ABP, COLEC12, FBXO5, KRT13, DMBT1, CNIH1, LMNB1, IQGAP2, NRGN, MEIS1, DIMT1, ZNF652, GLUL,
NEK2, SLC25A6, MUC5B, FAM162A, CRYL1, DPYD, FXYD3, CMC2, PIMREG, DLEU1, PPP3CA, SUB1, TNFSF13, LTBP1, KLHL27, CD14, MTHFD1, AKT3, CLEC11A, DLGAP5, LAGE3, DBF4, ASRGL1, PDE4A, EYA2,
PRPS1, UNG, AHSP, HIRIP3, LSM4, KIF18B, DCPS, DMXL1, MS4A6A, GPX1, CERK, VCAM1, PRKCB, ADH5, ADSL, EIF4A1, CLDND1, ACAT2, CXCL12, PRKCQ, MEIS2, PPAT, UBE2S, LST1, GTSE1,
DCXR, HSD17B4, NHP2, C7, USP46, CCNE2, CUEDC2, DCK, C1orf54, MPHOSPH8, ACD, CTSK, C1R, ZNF264, MID1, IFT46, LRBA, GNG7, EMX2, GCAT, SLC15A2, PDGFRA, TSPAN6, COBL, PRC1,
SLC39A8, KDELR3, CCNA2, PAK1IP1, GUCY1B1, SPTSSA, MOXD1, MAD2L1, SNAP25, HS2ST1, COPS4, BCAS3, JADE2, GATA2, ID1, WASF1, NFE2L2, CSPG5, ENOPH1, NUP37, SPOCK2, PNO1, GTPBP8, BLM

Decreased expression (249):
XIC, HSPA1A, IFIT1, SCGB2A2, IL32, CXCL8, ABHD6, TFPI2, IKZF1, FABP4, EGR1, MX1, FOSB, TM4SF1, CD55, TXNDC9, CXCL1, TENT5A, UCHL1, IFI27, IFI44L, SCGB1D2, OAS1, ISG15, SERPINB2,
APOD, GNG11, CXCL5, AKR1B10, GOLGA8A, IFI44, KLF4, CRYAB, IFI6, ABLIM1, SAMD9, KDM3A, CITED2, BASP1, ABCA8, ALDH1A1, MFAP5, PROCR, JAK1, RND3, SIK1, TIPARP, PIP, HBEGF, HSPB8,
PRTN3, ADIPOQ, BMP2, SEMA3C, RCAN1, MEF2C, MMP3, IFIT3, ATF3, RTN4, TFF3, TRIB3, MYO6, ISG20, AMIGO2, SLC38A1, TUFT1, APBB2, TFF1, CHAC1, NEU1, CXCL11, EIF5B, OXTR, NAV2,
CXCL14, RSAD2, CCL20, ENAH, GADD45A, EPB41L3, GIMAP4, SLC75A1, CLEC2B, CTSA, NUPR1, BCAT1, LGALS3BP, TRIM22, AZGP1, HERC6, KLF6, ZFP36, QSOX1, XAF1, TUBA4A, LGALS4, ETFB, CAV1, SPAG9,
KRT14, PMAIP1, GLS, SERPINB7, SYNM, CXCL2, SCG5, STC2, CRCT1, NEAT1, MCL1, KRT81, AKR1C3, IGF2R, MIR22HG, IFIH1, ACADVL, VEGFC, CDKN1A, STX4, DYNC1LI2, HDAC9, ANGPTL4, ELANE, LIMCH1,
MCM2, DDX60, IL1A, DSG1, PLAU, GOLM1, OASL, IL13RA2, COL4A5, TPD52L1, KLK10, KLHL41, RUNX1T1, S100A11, CEBPB, PLCB4, DUSP5, ANK2, HOMER3, DCLK1, KLK11, SULT1C2, TNFRSF1A, TTN, H2AC6,
MTUS1, GBP1, DOCK9, THBS4, AZU1, FBN2, PTHLH, GCNT3, PCSK5, TLR4, ITGA3, CTSG, DDX3X, DGKD, TTC39A, SFRP1, CFD, HMOX1, OAS2, AKR1C1, ASNS, SMAD3, NR4A2, CALML5, CCN2,
GRN, DSC1, TAX1BP1, DHRS2, KRT20, PYGL, UBE2H, ITPR3, RBM47, ME1, SPRR2B, IRS2, NIT1, EGR3, GSN, SELE, RIGI, AMOTL2, GIPC2, PLIN1, TOX3, TPD52, ADAMTS5, CSTB, OAS3,
ACKR1, IGFBP6, IL36G, P4HA2, CALCA, TOB1, CD151, RRAD, GBP2, SMARCA1, NBPF10, ALAS1, OPTN, HSD17B2, GATA6, STAP2, PLA2G4C, RNPS1, SYNGR2, TENM1, GLRX, TSPAN8, KRT23, RASGRP3, NKX2-1,
CAV2, SP100, SERINC1, NT5E, EGR2, BTG1, SQSTM1, RGS5, ADGRF5, STC1, BHLHE41, MACF1, CDH13, INPP1, TPP1, USP47, CANT1, GOLGA8H, RRAGC, CX3CR1, ECM1, HSPA5, FGD6, PKP1

Set: GPX3
Link: https://ncbi.nlm.nih.gov/gene/2878
